Histamine
Homo sapiens, Enrichr library Proteomics Drug Atlas 2023

Set type: proteins whose abundance changes after treatment with a compound
Resource: https://www.nature.com/articles/s41587-022-01539-0

Up-regulated or higher (145):
SESTD1, KDM4B, FOXC1, PFDN1, SPC24, YWHAZ, PPIA, ACD, SPTBN4, ZNF142, SOX4, NDUFAB1, KIF21B, PLEKHA6, H1-4, ANGPTL4, DOHH, ZNF2, YWHAE, RPL26, TAB3, ANP32E, RLIM, H2AZ1, SMIM12,
MAP3K21, CSTF2, MTF1, GINS4, HNRNPF, WHAMM, SCLT1, SLC25A39, KIAA0753, RXYLT1, ATXN7L3B, HSPA6, ZNF692, ZNF275, LSM11, RPL35A, ADCY10, XBP1, EEF1D, ERH, SHC4, VSNL1, PROS1, PEX19, PRDX6,
PTGES, ZNF778, ENTPD4, ENO3, SAXO6, NEK4, SERPINC1, DESI1, SLC19A2, COA4, GCH1, SRSF3, RWDD3, FNIP1, CUBN, SEMA6B, TAF1D, SLC2A4RG, H1-5, RPL26L1, PTMA, RPLP2, CCT8, ODF2L, FUBP1,
ANKRD24, CIAO2B, PRDX1, EPN3, MYCBP, ARHGEF40, FAN1, TACSTD2, KDM4C, DEPDC1, ZNF57, SLC5A6, EIF4A1, H1-2, RBM8A, PLAUR, MAGEA2, KDM3A, SNRPG, UBE2A, PAFAH1B2, SOD1, INPP5J, ASPHD2, RNF17,
KDM5C, ANKRD10, MCFD2, LEPROTL1, CEP112, TIGD1, CCT4, RPE, LPIN1, BHLHE40, ATP6V1F, POLH, HNRNPA3, TPT1, SET, NME2, RPS8, RPL13A, RPL27A, CNTNAP4, SLC6A9, BIRC5, POLE4, RACK1, MOCS2,
SLC4A3, RPS11, ARL15, RPL32, CCT3, ADAM19, MTAP, MT1X, ALDH1L2, S100A6, GPD1, ESYT2, PFKFB4, UBQLN1, GPATCH3, HSPA1A, TMEM64, LIPH, CENPP, CORO2B

Down-regulated or lower (148):
- SLC7A11 (solute carrier family 7 member 11)
- ARHGAP21 (Rho GTPase activating protein 21)
- PNPLA8 (patatin like domain 8, phospholipase A2)
- ZNF185 (zinc finger protein 185 with LIM domain)
- NSUN3 (NOP2/Sun RNA methyltransferase 3)
- ZSCAN26 (zinc finger and SCAN domain containing 26)
- CASP4 (caspase 4)
- PIK3C2B (phosphatidylinositol-4-phosphate 3-kinase catalytic subunit type 2 beta)
- COL14A1 (collagen type XIV alpha 1 chain)
- PIP (prolactin induced protein)
- MID2 (midline 2)
- APOE (apolipoprotein E)
- SGCB (sarcoglycan beta)
- RNASE4 (ribonuclease A family member 4)
- SLC30A6 (solute carrier family 30 member 6)
- ZNF264 (zinc finger protein 264)
- CHCHD1 (coiled-coil-helix-coiled-coil-helix domain containing 1)
- NHEJ1 (non-homologous end joining factor 1)
- SESN2 (sestrin 2)
- CEP290 (centrosomal protein 290)
- TMEM135 (transmembrane protein 135)
- TUBAL3 (tubulin alpha like 3)
- CCDC158 (coiled-coil domain containing 158)
- BBS10 (Bardet-Biedl syndrome 10)
- EPDR1 (ependymin related 1)
- DCLK2 (doublecortin like kinase 2)
- ZBED8L (ZBED8 like)
- HKDC1 (hexokinase domain containing 1)
- KIAA0232 (KIAA0232)
- RGPD2 (RANBP2 like and GRIP domain containing 2)
- RAB5IF (RAB5 interacting factor)
- CHKB (choline kinase beta)
- B4GALT4 (beta-1,4-galactosyltransferase 4)
- MED10 (mediator complex subunit 10)
- CCDC88A (coiled-coil and HOOK domain protein 88A)
- JAK2 (Janus kinase 2)
- ABCA7 (ATP binding cassette subfamily A member 7)
- AZGP1 (alpha-2-glycoprotein 1, zinc-binding)
- VWA5B2 (von Willebrand factor A domain containing 5B2)
- MARCKS (myristoylated alanine rich protein kinase C substrate)
- ZSCAN21 (zinc finger and SCAN domain containing 21)
- HOXB7 (homeobox B7)
- CEP295 (centrosomal protein 295)
- AXL (AXL receptor tyrosine kinase)
- SUPT3H (SPT3 homolog, SAGA and STAGA complex component)
- FAAH (fatty acid amide hydrolase)
- DNM1 (dynamin 1)
- LIPT2 (lipoyl(octanoyl) transferase 2)
- NDFIP1 (Nedd4 family interacting protein 1)
- PKHD1 (PKHD1 ciliary IPT domain containing fibrocystin/polyductin)
- WDR19 (WD repeat domain 19)
- TMEM192 (transmembrane protein 192)
- FBXW7 (F-box and WD repeat domain containing 7)
- KCTD17 (potassium channel tetramerization domain containing 17)
- ZKSCAN2 (zinc finger with KRAB and SCAN domains 2)
- CYBRD1 (cytochrome b reductase 1)
- TASP1 (taspase 1)
- PPP1R15A (protein phosphatase 1 regulatory subunit 15A)
- SLC26A2 (solute carrier family 26 member 2)
- CMIP (c-Maf inducing protein)
- FIG4 (FIG4 phosphoinositide 5-phosphatase)
- BCL2L12 (BCL2 like 12)
- XRCC5 (X-ray repair cross complementing 5)
- TBC1D16 (TBC1 domain family member 16)
- ATF3 (activating transcription factor 3)
- SGSH (N-sulfoglucosamine sulfohydrolase)
- MSRA (methionine sulfoxide reductase A)
- DENND2D (DENN domain containing 2D)
- HLA-F (major histocompatibility complex, class I, F)
- PRG4 (proteoglycan 4)
- BRD7 (bromodomain containing 7)
- DNAJC25 (DnaJ heat shock protein family (Hsp40) member C25)
- ZNF227 (zinc finger protein 227)
- HBA1 (hemoglobin subunit alpha 1)
- GPRASP2 (G protein-coupled receptor associated sorting protein 2)
- RHBDF1 (rhomboid 5 homolog 1)
- HAL (histidine ammonia-lyase)
- RETREG2 (reticulophagy regulator family member 2)
- HIPK3 (homeodomain interacting protein kinase 3)
- ZNF410 (zinc finger protein 410)
- LRFN1 (leucine rich repeat and fibronectin type III domain containing 1)
- ABCC10 (ATP binding cassette subfamily C member 10)
- HELB (DNA helicase B)
- SBSN (suprabasin)
- CABLES2 (Cdk5 and Abl enzyme substrate 2)
- FAM193B (family with sequence similarity 193 member B)
- TMEM179B (transmembrane protein 179B)
- F5 (coagulation factor V)
- NR4A2 (nuclear receptor subfamily 4 group A member 2)
- ARSD (arylsulfatase D)
- HAPLN3 (hyaluronan and proteoglycan link protein 3)
- FTH1 (ferritin heavy chain 1)
- DNAH2 (dynein axonemal heavy chain 2)
- ZNF616 (zinc finger protein 616)
- STK36 (serine/threonine kinase 36)
- ABCC3 (ATP binding cassette subfamily C member 3)
- OPA3 (outer mitochondrial membrane lipid metabolism regulator OPA3)
- KLHL22 (kelch like family member 22)
- MTSS1 (MTSS I-BAR domain containing 1)
- MFF (mitochondrial fission factor)
- CUX2 (cut like homeobox 2)
- SMIM19 (small integral membrane protein 19)
- SEL1L3 (SEL1L family member 3)
- ERCC6 (ERCC excision repair 6, chromatin remodeling factor)
- NR4A1 (nuclear receptor subfamily 4 group A member 1)
- SLC11A2 (solute carrier family 11 member 2)
- VMA12 (vacuolar ATPase assembly factor VMA12)
- FGF2 (fibroblast growth factor 2)
- MERTK (MER proto-oncogene, tyrosine kinase)
- C4BPA (complement component 4 binding protein alpha)
- TNFAIP1 (TNF alpha induced protein 1)
- TIGD5 (tigger transposable element derived 5)
- DSE (dermatan sulfate epimerase)
- FTL (ferritin light chain)
- LAPTM4A (lysosomal protein transmembrane 4 alpha)
- PLGRKT (plasminogen receptor with a C-terminal lysine)
- KMT5B (lysine methyltransferase 5B)
- AKTIP (AKT interacting protein)
- CENPL (centromere protein L)
- TMPPE (transmembrane protein with metallophosphoesterase domain)
- CGNL1 (cingulin like 1)
- MSRB2 (methionine sulfoxide reductase B2)
- SERINC1 (serine incorporator 1)
- MAPKAPK5 (MAPK activated protein kinase 5)
- PTPRJ (protein tyrosine phosphatase receptor type J)
- PSMB10 (proteasome 20S subunit beta 10)
- REST (RE1 silencing transcription factor)
- FBXL17 (F-box and leucine rich repeat protein 17)
- SYTL4 (synaptotagmin like 4)
- ANGEL2 (angel homolog 2)
- EPB41 (erythrocyte membrane protein band 4.1)
- BCL9 (BCL9 transcription coactivator)
- ZMYND19 (zinc finger MYND-type containing 19)
- ZNF551 (zinc finger protein 551)
- FOXO1 (forkhead box O1)
- ZNF532 (zinc finger protein 532)
- CMTM4 (CKLF like MARVEL transmembrane domain containing 4)
- KLHDC8B (kelch domain containing 8B)
- GDE1 (glycerophosphodiester phosphodiesterase 1)
- GNAZ (G protein subunit alpha z)
- RELL1 (RELT like 1)
- B9D1 (B9 domain containing 1)
- RASAL1 (RAS protein activator like 1)
- TMEM59 (transmembrane protein 59)
- ANKRD16 (ankyrin repeat domain 16)
- ZER1 (zyg-11 related cell cycle regulator)
- PTK2B (protein tyrosine kinase 2 beta)
- STARD3NL (STARD3 N-terminal like)
